Organism: Homo sapiens
Source: Enrichr library Gene Perturbations from GEO
Set type: genes differentially expressed after knockdown, knockout, mutation or overexpression of the named gene
Resource: http://www.ncbi.nlm.nih.gov/geo/

Up-regulated or higher (329):
1700031F05RIK, 1810010H24RIK, 1810011O10RIK, 4933426M11RIK, 5430419D17RIK, 8430408G22RIK, A4GALT, ABAT, ABCA2, ABCD1, ABHD4, ACSF2, ADAMTS13, ADH1A, ADH7, ADHFE1, AGT, AGTR1, ALDH2, ALDH3B1, ALDH6A1, ANGPTL4, ANGPTL7, ANTXR1, APOD,
APOF, APP, ARFGAP3, ARG1, ARHGEF25, ARRDC2, ATF3, ATG13, ATOSA, ATP2B4, BBS9, BC005685, BCKDHA, BMF, BMPR1B, BTG2, C12orf57, C1RB, C3, CALCOCO1, CAMK2N1, CASP12, CASTOR2, CATSPERD, CBR2,
CCDC186, CCL5, CCPG1, CD28, CDC42EP4, CDC42EP5, CDKN1A, CEACAM1, CHRDL2, CISH, CLDN10, CLIP3, COG5, COPZ2, CPE, CPM, CREBRF, CREG1, CTSA, CTSD, CTSL, CTXN1, CXCL1, CXCL17, CYP27A1,
CYP2B10, DAGLA, DAPK1, DDIT4, DENND5A, DGKA, DHTKD1, DMPK, DNAJB9, DRD4, DUSP1, DYRK1B, EDEM2, EGR1, EGR2, ENTPD3, EPPIN, FAH, FBLN2, FBXL20, FCGRT, FFAR4, FGFR2, FGFR3, FGFRL1,
FGG, FMO1, FOS, FOSB, GAA, GABARAPL1, GDPD3, GDPD5, GGT1, GLB1, GLRB, GM12888, GM2A, GM9513, GNAO1, GNE, GPC4, GPR146, GPR75, GSAP, GSKIP, GSTA4, GSTM1, GSTM2, GSTM7,
H1-0, H1-2, H2AC6, HBA-A1, HDAC11, HERPUD1, HP, I830012O16RIK, IDUA, IFIT3, IFNGR2, IGFBP5, IL33R, IL6ST, INMT, INPP5K, INSR, IRF1, IRS2, ITGBL1, ITM2B, ITM2C, JUN, JUP, KCNIP3,
KDM7A, KIF5C, KLF15, KLHL24, KLK1B27, KRT4, KRT7, KRT8, LAMB2, LAMC3, LBP, LCE1C, LCN2, LGI3, LIX1L, LPIN1, LRG1, LRP1, LRP4, LXN, LY6E, MACROH2A2, MAP1LC3B, MAP3K14, MAPK1IP1,
MAST4, MCEE, METTL27, METTL7A3, MGAT3, MID1IP1, MIR155, MIR22, MIRLET7C-2, MME, MOCS1, MXD4, MXRA8, MYLIP, NAB2, NAGLU, NARF, NDRG2, NECTIN2, NEDD9, NFKB2, NFKBIA, NFKBIE, NIPAL3, NPDC1,
NR4A1, NR4A2, NRBP2, NT5E, NUCB1, OBP2A, OGN, OLFML3, OLFR1208, OLFR1372-PS1, OLFR767, OLFR920, OMD, ORAI3, OS9, OSBP2, PARD6G, PCMTD2, PCOLCE, PCX, PDCD4, PDGFC, PDIA5, PDK2, PDLIM2,
PHYHD1, PIM3, PINK1, PJVK, PLA2G6, PLIN3, PNRC1, POF1B, POMGNT2, POR, PORCN, PRSS8, PTGS1, PXMP4, RAB3IL1, RAB6B, RARRES1, RASSF4, RBP2, REEP6, RGS11, RNF5, RORC, RRAS, RSRP1,
S1PR2, SBPL, SCARF2, SCNN1A, SELENBP1, SELENBP2, SEMA6C, SERINC5, SERPINF1, SESN1, SESN3, SFXN3, SH2D1B1, SLC14A1, SLC15A2, SLC17A5, SLC25A23, SLC31A2, SLC43A2, SLC49A4, SLC6A9, SLC7A7, SLC8B1, SMARCA2, SMIM14,
SMPD1, SORBS3, SOX4, SPON1, SQOR, STAT5A, STRA6, SULT1A1, SUN2, SYT7, TAFAZZIN, TAPBP, TCN2, TCP11L2, TEAD2, TGFB2, TGFBR3, TGTP1, TIMP2, TM6SF2, TMEM150A, TMEM176A, TMEM176B, TMEM223, TMEM50A,
TMEM59, TNFSF10, TNIP1, TNP1, TNXB, TPP1, TRIM30A, TRP53INP1, TRP53INP2, TTC38, TXNDC16, TXNIP, ULK2, VEGFD, VMN1R71, VTN, VWA5A, WDR45, XBP1, YPEL2, YPEL3, YPEL5, ZCCHC24, ZDHHC1, ZFP358,
ZFP36, ZFP36L1, ZFYVE1, ZNF750

Down-regulated or lower (271):
CYP2C55, CDCA2, ETOHI1, GEN1, MIR19A, KBTBD8, MND1, STAT1, ORMDL1, FANCI, WDR76, MNDA, PMS1, RASSF8, DIAPH3, CCK, PPBP, SETDB2, CNGA1, MRPL18, H2AC4, SCARNA8, TBRG3, BTBD10, CEP55,
MINDY3, TIMM8A1, SELL, MTFR2, VMN1R222, 4930453N24RIK, LRRCC1, 3830403N18RIK, ZFP111, CCNF, E330037G11RIK, SNORD73B, BBS12, DHFR, GJA1, CHEK1, ZCWPW1, SNORA19, TONSL, ZFP867, GM7265, CITED1, HELLS, 4930503L19RIK, GM5592,
ZFP934, 2310067E19RIK, XRCC2, USP37, LGR6, HMMR, TTC39B, MIR680-2, FBXO48, MLF1, COL12A1, IL33, TEX30, IFIT1, FABP4, GINS3, SKA1, CDCA5, MELK, OLFR1302, DEPDC1, RAD54L, SGO1, SENP8, TRMT11,
ORC1, SNRPA1, TMEM54, TIGIT, HMGB2, ETV5, D030056L22RIK, FANCL, LONRF3, CCNE2, RFC3, PMP2, CDC25C, HASPIN, CD52, 2010002M12RIK, PADI1, ELMOD1, DEPDC7, ZFP626, MCM4, MIR491, CENPQ, OLFR684, SNORA20,
C330027C09RIK, ASB17, CCDC25, CASP8AP2, PGAP1, ZDHHC23, APOL9B, 2410024N13RIK, ZFP943, ATM, INCENP, NETO2, FBXO11, CDC45, MRPL13, KIF20B, CENPU, KNTC1, EXO1, PHXR4, TTK, CXCL5, ZFP420, MX2, BRIP1,
RNGTT, FANCD2, MYBL1, DDIAS, KRTAP31-2, POT1B, NUP43, 4933408B17RIK, DNA2, RAD51AP1, SPC25, CENPI, SAMD9L, NCAPG2, ZFP961, BC002059, DARS2, TSTD3P, OLFR324, SNORA75, NDUFAF2, TIPIN, KRT6A, CPS1, CENPW,
ATAD2, D030028M11RIK, SHCBP1, PMS2, POLH, GDAP10, SLF1, CLSPN, MDN1, PRKG2, CENPP, TRMT13, NDUFB2, NLRP4E, DSCC1, OARD1, CCDC138, SNORA16A, BRCA2, KIF24, FAIM, PDSS1, SNORD22, HERC6, HIGD1A,
FANCB, UCHL4, OLFR1436, ZFP101, STIL, HIRIP3, PHF11C, POLQ, CENPK, ESCO2, CENPH, GLRX3, SNORA2B, KIF15, RBBP8, MMS22L, GEMIN6, CDCA8, CEP192, POLA1, FBXO5, NUSAP1, MIR297B, PPP1R3A, KNL1,
CDC7, MIR186, MTBP, ATAD5, ETAA1, PDCD10, EEF1AKMT1, PRIM1, GM10509, RAD54B, FASTKD2, OAS1A, LIN9, VMN2R79, DNM3OS, NR1H5P, CENPL, ARMC8, LSM5, SVAL1, POLE2, CENPE, MIS18A, CFAP69, NUF2,
ZFP69, KIF18A, GINS1, RNASEH2B, RNY1, SMAD7, HAUS6, KIF23, OLFR603, NEK2, RAD51B, SKA3, UBE2N, CHEK2, ACER3, ORM1, KLK1B8, SNORA33, EID3, DOCK8, IFNA13, SLFN8, SNORD58B, ZFP52, IFNA12,
CCNYL1, MIS18BP1, RHOX5, SNORD38A, KRT15, CYP4A12A, MIR421, FIGNL1, MCM8, STEAP1, TRIP13, GTSF1, LCE1A2, SNORA2C, RAD51, CEP76, NCAPG, SMC2, TEX24, FANCM, OLFR725

Gene list: BST2 OE human GSE50002 sample 1650
Study: GSE50002
